HMX1 DEFICIENCY MOUSE GSE47002 CREEDSID GENE 351
Mus musculus, Enrichr library TF Perturbations Followed by Expression

Study: GSE47002
Set type: genes differentially expressed after knockdown, knockout, mutation or overexpression of the named gene
Resource: http://www.ncbi.nlm.nih.gov/geo/

Up-regulated or higher (245):
Sel1l3, Klhdc1, Magohb, Palmd, Kynu, Spc25, Alpk1, Cryz, Atp1a2, Nupr1, Slc7a8, Sat1, Slc1a3, Serpine3, Lypd6, Guca1a, Nenf, GIMAP3P, Olfm4, Aldh1l1, Hars1, H1f2, Glce, Nr4a3, Baiap2l1,
Crybb3, Elovl2, Niban1, Gja1, Tc2n, Tac1, Cd44, Pigz, Phldb2, H2ac6, Sfrp1, Cryga, Xist, Clrn1, Selenbp1, Thoc7, Cdkn2c, Mip, Fabp5, Etnppl, Hif3a, Srd5a2, Ndrg2, Egfr, Kcnj10,
Ednrb, Bfsp1, Grp, Vip, Tafa4, Socs4, Agl, Opn1sw, Qpct, Zscan29, Sptssb, Lim2, R3hdml, Pnp, Fhit, Bche, H2bc18, Crygn, Trim36, Prkcq, Pld5, Gpc3, Fah, Grifin, Atf3,
Dock5, Frzb, Glo1, Bcar3, Gje1, Faim, Zdbf2, Usp2, Th, Tmod4, Slc44a5, Myl12a, Aass, Mid1, Cmtm5, AMD1P2, Kdm6a, Slc7a11, Btc, Cyp39a1, Crygd, Rhpn2, Gem, Tyrp1, Gckr,
Mef2c, Pcdhb3, Sh3yl1, Gprc5b, Hmox1, Armcx5, Folh1, Mmut, Papss2, Cryba4, Parp2, Dcps, Mir204, Fbn2, Tipin, MT2A, Cdk5rap1, Cadps2, Zcchc24, Crygc, Smco3, Pmp22, Crybb2, Lcn2, Ctbs,
Map3k5, Maf, Bfsp2, Ankrd49, Tshz2, Chl1, Naf1, Lix1, Sox2, Mtmr10, Cryba2, Fzd3, Tnfaip6, Steap1, Crygs, Smox, Lgals3, Dnase2b, Stau2, Pcdhb7, Calml4, Ucp2, Pdzd8, Vit, Dbi,
Cldn1, Dapl1, Clic1, Slc14a1, Tmprss11e, Mmel1, Crygb, Fbxo16, Mogat1, Optc, Tnfaip3, Lrrc51, Crybb1, Gstk1, Jam3, Amd1, Crhbp, Nectin3, Cryaa, Capstert, Podn, Pacc1, Ccdc89, Acsl3, Rtkn2,
Cd24a, Mr1, Rwdd3, Zic1, Polr2k, Plppr4, Prim1, Ip6k2, Cbr3, Adamts16, Lgsn, Mme, Cfap54, Slc16a12, Cdh9, Hdhd3, Nat1, Cdkn1a, Arsi, Sgcg, Snord53, P4ha3, Akap6, Dynlt2b, Lfng,
Rnd3, Gja8, Zbtb16, Ctsc, Hspb2, Alad, Rras2, Tpmt, Plcz1, Pde10a, Haus8, Ift57, Arrdc2, Gbe1, Bmp15, Slc7a2, Tmprss11d, Frem1, Usp13, Rpl15, Iqgap1, Tent5c, Ankrd69, Fam221a, Ell2,
Stk32a, Penk, Gstm1, Igsf9, Tecta, Lacc1, Krt18, Fndc1, Ms4a5, Pcsk5, Aqp4, Gja3, Tulp3, Pappa, B3gnt5, Sema3a, Cryba1, Gnat2, Lrig1, Heph

Down-regulated or lower (227):
Acadl, Acta1, Actc1, Actn2, Adgrb1, Adgrf4, ADH1A, Adh7, Adra2a, Adrb2, Airn, Anpep, Anxa2, Apoa2, Apobec2, Arhgap15, Arhgap31, Arhgdib, Asb12, Aspn, Asprv1, Atp2a1, Atxn7, B4galt3, Bbs1,
Bbs7, Btla, Btrc, Cacna2d3, Calb1, Calcrl, Calml3, Camkv, Capn11, Casq1, Cbx7, Cd34, Ceacam1, Cebpzos, Cerkl, Cfap74, Ckmt2, CMAHP, Cnga3, Col12a1, Col1a1, Col1a2, Col3a1, COX8BP, Cyp2r1,
Cyyr1, Dcn, Ddx3y, Defb1, Dlgap1, Dnah9, Dnai3, Dnmbp, Dpp4, Dpt, Drd2, Drd4, Dsg3, Dtd2, Dynlrb2, Ecm2, Egr1, Elf3, Emcn, Emp1, Eno4, Enpp3, Epyc, Erich6, Esr1,
Exosc8, Fabp4, Fam163a, Fgf2, Filip1l, Fmn2, Fmo3, Gja10, Glra4, Gpr156, Gsto1, H19, H3c7, Ppox, Hemk2, Ifitm1, Ints7, Katnal2, Kcnj13, Kcnj6, Kctd13, Kdm5d, Kera, Krt13, Krt15,
Krt19, Krt4, Krt5, Krt6a, Krt6b, Lama4, Lamp5, Ldaf1, Lrat, Lrrc4, Lum, Ly6e, Mal, Mall, Mettl3, Mfap5, Mir190b, Mir495, Mlf1, Mob3b, Mrtfb, Msrb1, Muc1, Muc4, Mybpc1,
Myh1, Myh15, Myh2, Myh3, Myh4, Myl1, Mylk4, Mylpf, Myo7a, Myot, Naaladl2, Ncoa2, Ndufb10, Ndufs2, Neb, Neu3, Npy, Osgep, Oxsm, P2ry14, Pcsk6, Pde6h, Pdxdc1, Peli2, Pgap2,
Pglyrp1, Pgm2l1, Pla2r1, Plet1, Postn, Ppdpf, Prkn, Procr, Ptpn2, Pvalb, Rab36, Rec8, Reep2, Retnlb, Rgr, Rgs18, Rhbdf2, Riiad1, Rnf152, Rpe65, Rph3a, S100a10, S100a11, Scarna17, Scel,
Sema3c, Senp3, Serpinb5, Shisa2, Shisa6, Slc25a19, Slc26a8, Slc39a2, Slc4a3, Slc5a8, Slc6a12, Slc6a14, Slc6a9, Slco4a1, Slit1, Smim8, Smpx, Snord118, Snord15a, Snord73b, Spink13, Srl, St6gal2, St6galnac1, Stard6,
Susd4, Tac1, Tacstd2, Tfap2b, Thrb, Thrsp, Tmeff2, Tmem108, Tmem132a, Tmem260, Tnfrsf8, Tnmd, Tnnc2, Tnni2, Tnnt3, Tnr, Tpm2, Trdn, Trib1, Trim29, Trpc3, Ttn, Uap1, Upk1b, Upk3bl,
Uty, Ybx3
